# Ibutamoren

Organism: Homo sapiens
Source: Enrichr library Proteomics Drug Atlas 2023
Set type: proteins whose abundance changes after treatment with a compound
Resource: https://www.nature.com/articles/s41587-022-01539-0

Up-regulated or higher (147):
- PPP2R5C (protein phosphatase 2 regulatory subunit B'gamma)
- CYP24A1 (cytochrome P450 family 24 subfamily A member 1)
- HEMK2 (HemK methyltransferase 2, ETF1 glutamine and histone H4 lysine)
- CBR3 (carbonyl reductase 3)
- ZNF335 (zinc finger protein 335)
- LMO4 (LIM domain only 4)
- DCAF7 (DDB1 and CUL4 associated factor 7)
- MED12L (mediator complex subunit 12L)
- MBNL2 (muscleblind like splicing regulator 2)
- TOB2 (transducer of ERBB2, 2)
- RNF111 (ring finger protein 111)
- TLE5 (TLE family member 5, transcriptional modulator)
- NFE2L2 (NFE2 like bZIP transcription factor 2)
- RASSF2 (Ras association domain family member 2)
- SH3RF2 (SH3 domain containing ring finger 2)
- SYTL2 (synaptotagmin like 2)
- RAB26 (RAB26, member RAS oncogene family)
- RGS12 (regulator of G protein signaling 12)
- STARD5 (StAR related lipid transfer domain containing 5)
- ATP7B (ATPase copper transporting beta)
- ZFP1 (ZFP1 zinc finger protein)
- TTYH2 (tweety family member 2)
- GINS3 (GINS complex subunit 3)
- BORCS5 (BLOC-1 related complex subunit 5)
- LPIN1 (lipin 1)
- SUMF2 (sulfatase modifying factor 2)
- RASSF5 (Ras association domain family member 5)
- RMDN2 (regulator of microtubule dynamics 2)
- IER2 (immediate early response 2)
- BICRAL (BICRA like chromatin remodeling complex associated protein)
- DHFR (dihydrofolate reductase)
- NFYB (nuclear transcription factor Y subunit beta)
- PER1 (period circadian regulator 1)
- GNAZ (G protein subunit alpha z)
- CD63 (CD63 molecule)
- TGFBR3 (transforming growth factor beta receptor 3)
- TRIM62 (tripartite motif containing 62)
- SH3YL1 (SH3 and SYLF domain containing 1)
- SYTL3 (synaptotagmin like 3)
- HINT1 (histidine triad nucleotide binding protein 1)
- BSPRY (B-box and SPRY domain containing)
- PTTG1IP (PTTG1 interacting protein)
- PER2 (period circadian regulator 2)
- HDDC3 (HD domain containing 3)
- KCNAB2 (potassium voltage-gated channel subfamily A regulatory beta subunit 2)
- TMSB10 (thymosin beta 10)
- IRX4 (iroquois homeobox 4)
- TAX1BP1 (Tax1 binding protein 1)
- GRHL1 (grainyhead like transcription factor 1)
- ECHDC3 (enoyl-CoA hydratase domain containing 3)
- BAIAP2 (BAR/IMD domain containing adaptor protein 2)
- KIAA1143 (KIAA1143)
- ZNF250 (zinc finger protein 250)
- KIF1B (kinesin family member 1B)
- POLR2M (RNA polymerase II subunit M)
- TTLL7 (tubulin tyrosine ligase like 7)
- TLE2 (TLE family member 2, transcriptional corepressor)
- TC2N (tandem C2 domains, nuclear)
- CWC15 (CWC15 spliceosome associated protein)
- NBR1 (NBR1 autophagy cargo receptor)
- PROSER1 (proline and serine rich 1)
- ZNF729 (zinc finger protein 729)
- CCDC82 (coiled-coil domain containing 82)
- SPPL3 (signal peptide peptidase like 3)
- ALAS1 (5'-aminolevulinate synthase 1)
- PES1 (pescadillo ribosomal biogenesis factor 1)
- GLRX (glutaredoxin)
- ZNF639 (zinc finger protein 639)
- TNFSF9 (TNF superfamily member 9)
- ZFYVE28 (zinc finger FYVE-type containing 28)
- NMU (neuromedin U)
- MYO15B (myosin XVB)
- NCOA4 (nuclear receptor coactivator 4)
- STMN2 (stathmin 2)
- AXIN1 (axin 1)
- PARPBP (PARP1 binding protein)
- TSPAN3 (tetraspanin 3)
- KDM4D (lysine demethylase 4D)
- ZNF276 (zinc finger protein 276)
- CABLES1 (Cdk5 and Abl enzyme substrate 1)
- POLR2L (RNA polymerase II, I and III subunit L)
- INPP5J (inositol polyphosphate-5-phosphatase J)
- FBXL2 (F-box and leucine rich repeat protein 2)
- PIP5K1C (phosphatidylinositol-4-phosphate 5-kinase type 1 gamma)
- HACE1 (HECT domain and ankyrin repeat containing E3 ubiquitin protein ligase 1)
- MALRD1 (MAM and LDL receptor class A domain containing 1)
- OTC (ornithine transcarbamylase)
- FGFR1 (fibroblast growth factor receptor 1)
- NT5C (5', 3'-nucleotidase, cytosolic)
- FBXW4 (F-box and WD repeat domain containing 4)
- PRRX2 (paired related homeobox 2)
- CTSA (cathepsin A)
- FSTL1 (follistatin like 1)
- SEPTIN4 (septin 4)
- LASP1 (LIM and SH3 protein 1)
- ZNF664 (zinc finger protein 664)
- PRKD1 (protein kinase D1)
- CPA4 (carboxypeptidase A4)
- CPAP (centrosome assembly and centriole elongation protein)
- EPHX4 (epoxide hydrolase 4)
- PRKCB (protein kinase C beta)
- GPX1 (glutathione peroxidase 1)
- TULP4 (TUB like protein 4)
- USP45 (ubiquitin specific peptidase 45)
- CREBZF (CREB/ATF bZIP transcription factor)
- DEF8 (differentially expressed in FDCP 8 homolog)
- DDTL (D-dopachrome tautomerase like)
- GUK1 (guanylate kinase 1)
- TMEM59 (transmembrane protein 59)
- CCDC66 (coiled-coil domain containing 66)
- SLF2 (SMC5/6 complex localization factor 2)
- FDFT1 (farnesyl-diphosphate farnesyltransferase 1)
- OAF (out at first homolog)
- ATMIN (ATM interactor)
- RBM23 (RNA binding motif protein 23)
- NAT9 (N-acetyltransferase 9)
- ZBTB44 (zinc finger and BTB domain containing 44)
- KIF27 (kinesin family member 27)
- SLC25A39 (solute carrier family 25 member 39)
- PLCB4 (phospholipase C beta 4)
- TLL2 (tolloid like 2)
- NIPSNAP3A (nipsnap homolog 3A)
- FOXM1 (forkhead box M1)
- KANK3 (KN motif and ankyrin repeat domains 3)
- ARSG (arylsulfatase G)
- LCORL (ligand dependent nuclear receptor corepressor like)
- SGSH (N-sulfoglucosamine sulfohydrolase)
- TMTC2 (transmembrane O-mannosyltransferase targeting cadherins 2)
- PGLS (6-phosphogluconolactonase)
- FZD1 (frizzled class receptor 1)
- TXNDC16 (thioredoxin domain containing 16)
- PTPRB (protein tyrosine phosphatase receptor type B)
- AUNIP (aurora kinase A and ninein interacting protein)
- NDUFAF3 (NADH:ubiquinone oxidoreductase complex assembly factor 3)
- PMF1 (polyamine modulated factor 1)
- CCNA1 (cyclin A1)
- ITPA (inosine triphosphatase)
- HPCAL4 (hippocalcin like 4)
- ENDOG (endonuclease G)
- COX5B (cytochrome c oxidase subunit 5B)
- PFDN1 (prefoldin subunit 1)
- PCSK9 (proprotein convertase subtilisin/kexin type 9)
- ZNF888 (zinc finger protein 888)
- BACE2 (beta-secretase 2)
- LIME1 (Lck interacting transmembrane adaptor 1)
- FKBPL (FKBP prolyl isomerase like)
- PNPO (pyridoxamine 5'-phosphate oxidase)

Down-regulated or lower (147):
NRP1, ACTBL2, SCAND1, SGF29, DNLZ, FKBP1A, MLXIPL, CCDC9, GPT2, CCDC167, CLCN2, LRFN4, SERPINC1, WDFY2, YPEL5, DHTKD1, PIP, KCTD17, TNFAIP8, PLEKHA8, CDC42EP2, ABHD4, TIPE1, LARP6, TRIM29,
USP12, SOD1, RPGR, ALDH1L2, ULBP1, PEX12, BSG, PLIN2, ZNF600, ANTXR2, RIOX1, ADPRH, RPE, XIRP2, NOL12, ZNF267, TCOF1, DBF4, NAAA, FAM53B, DLEC1, SPAG5, MRPS35, SKIL, PPP3CC,
CNTRL, HSBP1, AMACR, UHMK1, SF3B6, TSTD1, NQO1, HMGB2, ADCK5, MTRES1, LSM5, HSD11B2, FEM1C, ABHD17C, MRC2, RTN4, KMT2E, SLC11A2, FAM241B, IGF1R, RNF6, SLC22A5, IFITM3, IQCJ-SCHIP1, HYAL2,
TIGD1, B2M, LIPA, CCT6B, EED, COQ2, GPRC5A, EEPD1, ZNF654, AKIRIN2, STC2, COX5A, TJP1, SSNA1, TMEM14C, ENO1, VAMP4, BTBD9, CIC, LSM1, GALNT13, PWWP3A, SLC7A11, ZCCHC10, SLC37A1,
ALDH1A1, KMT5C, GLT8D1, GPATCH2L, TPM2, COA5, KLC1, ZC3HAV1, TMEM67, RUFY3, BAHCC1, SF1, SLC3A2, DEGS1, USP31, AKR1C3, SEC22A, PPT1, ZNF558, HYLS1, MAPK14, GABPB1, MYCBP, RPLP1, ATPAF2,
SLC30A5, MRPL33, ZNF587, TMEM222, SDF2, GRAMD2B, RAD51B, RNF13, METTL22, MADD, FUT8, NHSL1, UBE2D3, LYRM1, ANKRD54, CEBPZOS, KDELR3, PTBP2, MTUS2, GSTT2, ZDHHC2, POFUT3
